Organism: Homo sapiens
Source: Enrichr library LINCS L1000 Chem Pert
Set type: genes differentially expressed after treatment with a drug or compound
Resource: https://clue.io/

Up-regulated or higher (26):
- ADD3 (adducin 3)
- PRKCH (protein kinase C eta)
- LCN2 (lipocalin 2)
- MAN1A1 (mannosidase alpha class 1A member 1)
- KAT6B (lysine acetyltransferase 6B)
- SV2B (synaptic vesicle glycoprotein 2B)
- SNAP25 (synaptosome associated protein 25)
- CALM3 (calmodulin 3)
- IGLL1 (immunoglobulin lambda like polypeptide 1)
- CYP1B1 (cytochrome P450 family 1 subfamily B member 1)
- SYNE2 (spectrin repeat containing nuclear envelope protein 2)
- PTGES (prostaglandin E synthase)
- MTUS1 (microtubule associated scaffold protein 1)
- CCL5 (C-C motif chemokine ligand 5)
- S100A7 (S100 calcium binding protein A7)
- PSPH (phosphoserine phosphatase)
- RASGRP1 (RAS guanyl releasing protein 1)
- PIK3IP1 (phosphoinositide-3-kinase interacting protein 1)
- TSC22D3 (TSC22 domain family member 3)
- SLC38A1 (solute carrier family 38 member 1)
- NMU (neuromedin U)
- PCK1 (phosphoenolpyruvate carboxykinase 1)
- TNS1 (tensin 1)
- ANXA1 (annexin A1)
- KLF2 (KLF transcription factor 2)
- DUSP1 (dual specificity phosphatase 1)

Down-regulated or lower (29):
TFF3 SPRY2 TLR4 DLC1 EDNRB LPXN CD44 SCGB2A1 FRZB HSPB8 BHLHE41 MEIS1 TWIST1 CADM1 EGR3 FMO2 CRABP1 SERPINA1 EGR2 HSPA8 PTN S100A10 SOX9 GEM OBSL1
TRPS1 ODC1 NID1 PBX3

Gene set: LJP005 MCF10A 3H-linsitinib-1.11
